# Paclitaxel_A-172

Organism: Homo sapiens
Source: Harmonizome dataset Tahoe Therapeutics Tahoe 100M Perturbation Atlas
Set type: drug perturbation
Association: gene-drug perturbation associations by differential expression of gene following drug perturbation
Measurement: gene expression by RNA-seq

Paclitaxel perturbation in A-172 cell line (Tahoe Therapeutics)

Increased expression (100):
SPARC, HDAC9, CDH13, HSPA5, SUCNR1, IGFBP3, HSP90AB1, BHLHE40, ABL2, PODXL, SP100, MDM2, TUBB4B, CALR, RND3, IL1RAPL1, ADAMTS6, IGFN1, HSP90B1, EEF2, AHNAK, SLC39A11, INTS6, AHNAK2, CACNA2D3,
LHFPL2, MSI2, RPS6KA2, ALCAM, VEGFC, TUBB, OSBPL3, SQSTM1, ANXA1, POTEF, HNRNPA2B1, PRKAG2, GULP1, ZSWIM6, HS3ST3A1, RAB7A, PCDH7, XKR6, FBXL7, GOLGB1, ITPR3, CLIC1, MACF1, ANKRD30B, ENO1,
DGKG, CSTB, NAV3, SPDL1, GADD45A, TLE4, MCTP1, ACTG1, GPRC5A, LRBA, TRIP12, PTCHD4, CCT5, PMP22, ASCC3, IARS1, OR51B5, GLRX, PALM2AKAP2, PPP1R15A, FTL, GPR176, PTPRK, CCND1, GBE1,
ZFYVE16, MBNL1, SLC4A7, SORBS2, FMN2, BRD2, FTH1, RAB31, DST, DOCK3, DYRK3, SLCO1B3-SLCO1B7, ITPR1, PPM1D, FOXP1, JUN, SLC7A11, CDPF1, TOX, VCL, PCLO, GDF15, RASAL2, OBSCN, TUBA1A

Decreased expression (100):
DCBLD2 AKAP12 ABCA1 MT2A FBN1 PLAT LOXL2 FNDC3B SERPINE1 DLG1 FLNB CD44 NAV1 TMSB10 SBF2 MYOF COL1A2 ERRFI1 COL5A2 COL8A1 KLF7 ELL2 SIPA1L3 GPC6 PLOD2
RUNX1 P4HA1 AKT3 NHS NDRG1 COL3A1 SETD5 UAP1 TNIP1 ESYT2 BNIP3L VIM ZC3HAV1 ITGB1 DPYSL3 IQGAP1 ATP13A3 B2M SH3BP5 ZNF292 NUCKS1 RAI14 SP3 UBC SVIL
SEPTIN9 SEMA5A MAP4 OGA SLC22A23 SERPINE2 IFIT3 NFKBIZ SOD2 TRIO MB21D2 UGCG RASA2 ABCC4 DPYSL2 GLIS3 RTN4 TFPI MARCKS YEATS2 AGPAT5 MYH9 PRKD3 RNF19A CLU
FCHSD2 IFIT2 TEAD1 RBM25 C1orf21 AFAP1 XPO1 TMOD1 PSD3 MLLT10 ANO6 AVL9 LUC7L3 SSBP2 NPEPPS RNF24 MT1X HELZ SCD CDH2 USP34 CLIP2 DHRSX MAP3K2 NKTR
